GSK1059615_CHP-212
Homo sapiens, Harmonizome dataset Tahoe Therapeutics Tahoe 100M Perturbation Atlas

GSK1059615 perturbation in CHP-212 cell line (Tahoe Therapeutics)

Set type: drug perturbation
Association: gene-drug perturbation associations by differential expression of gene following drug perturbation
Measurement: gene expression by RNA-seq

Increased expression (100):
DDX1 GAPDH HSP90AB1 PTMA EIF1 H3-3B RPS6 PABPC1 RPLP1 CENPF TOP2A RPL35A GOLGA4 RPS12 RPL12 PCBP2 RPL23 PRRC2C RPS23 RPLP0 RPL7 FTL MAP1B RPS2 SET
FN1 EEF2 ANXA2 B2M TPR RPL34 RPL37A APP RPS27 PKM CD36 MATR3 CD55 ARIH1 ARL6IP1 KPNB1 MKLN1 POTEF ASPM HSPD1 RTN4 RPS29 BIRC6 RAD21 JMJD1C
CARD16 RPL19 SRRM2 RPL4 CBX3 LDHA RPS3 UBC RPS8 PPFIBP1 GNAS SON TPT1 PTEN BRD2 RO60 MKI67 NFE2L1 SLMAP ACSL3 PPM1D BNIP3 NUP58 RSRC2 CDC42BPA
CDK19 RUNX1T1 VIM DSCAM RPL31 S100A9 TXNRD1 GPC5 CSDE1 NPM1 SCAF11 S100A6 PA2G4 RPL37 SLC7A11 YBX1 TNPO1 SFTPA2 RPL26 DSTN NME2 ZNF292 KMT2E RSL1D1 RPS19

Decreased expression (100):
- IGF2 (insulin like growth factor 2)
- LSAMP (limbic system associated membrane protein)
- NRG1 (neuregulin 1)
- PTPRD (protein tyrosine phosphatase receptor type D)
- NALF1 (NALCN channel auxiliary factor 1)
- EXT1 (exostosin glycosyltransferase 1)
- PRKCA (protein kinase C alpha)
- RBMS3 (RNA binding motif single stranded interacting protein 3)
- VCL (vinculin)
- NREP (neuronal regeneration related protein)
- THSD4 (thrombospondin type 1 domain containing 4)
- ANTXR1 (ANTXR cell adhesion molecule 1)
- LINGO2 (leucine rich repeat and Ig domain containing 2)
- RPTOR (regulatory associated protein of MTOR complex 1)
- LRFN5 (leucine rich repeat and fibronectin type III domain containing 5)
- CPED1 (cadherin like and PC-esterase domain containing 1)
- MAPK10 (mitogen-activated protein kinase 10)
- MSI2 (musashi RNA binding protein 2)
- TRIB2 (tribbles pseudokinase 2)
- SMYD3 (SET and MYND domain containing 3)
- FRMD4A (FERM domain containing 4A)
- NPAS2 (neuronal PAS domain protein 2)
- FNDC3B (fibronectin type III domain containing 3B)
- ST6GALNAC3 (ST6 N-acetylgalactosaminide alpha-2,6-sialyltransferase 3)
- BCAS3 (BCAS3 microtubule associated cell migration factor)
- CDH10 (cadherin 10)
- ZNF804A (zinc finger protein 804A)
- RAD51B (RAD51 paralog B)
- RNF213 (ring finger protein 213)
- MAML2 (mastermind like transcriptional coactivator 2)
- COL1A1 (collagen type I alpha 1 chain)
- GBE1 (1,4-alpha-glucan branching enzyme 1)
- TPM1 (tropomyosin 1)
- DNAH14 (dynein axonemal heavy chain 14)
- BICD1 (BICD cargo adaptor 1)
- PTPRM (protein tyrosine phosphatase receptor type M)
- ZBTB20 (zinc finger and BTB domain containing 20)
- CUX1 (cut like homeobox 1)
- KLHL13 (kelch like family member 13)
- DACH2 (dachshund family transcription factor 2)
- LPP (LIM domain containing preferred translocation partner in lipoma)
- GULP1 (GULP PTB domain containing engulfment adaptor 1)
- IGFBP3 (insulin like growth factor binding protein 3)
- PLAT (plasminogen activator, tissue type)
- LUC7L3 (LUC7 like 3 pre-mRNA splicing factor)
- GSE1 (Gse1 coiled-coil protein)
- UNC5C (unc-5 netrin receptor C)
- GREM2 (gremlin 2, DAN family BMP antagonist)
- PBX1 (PBX homeobox 1)
- PDZRN3 (PDZ domain containing ring finger 3)
- IGF1R (insulin like growth factor 1 receptor)
- STXBP5 (syntaxin binding protein 5)
- BPTF (bromodomain PHD finger transcription factor)
- SMURF2 (SMAD specific E3 ubiquitin protein ligase 2)
- PCDH9 (protocadherin 9)
- TRPS1 (transcriptional repressor GATA binding 1)
- RNF150 (ring finger protein 150)
- FNDC3A (fibronectin type III domain containing 3A)
- AEBP2 (AE binding protein 2)
- TRIO (trio Rho guanine nucleotide exchange factor)
- DIAPH2 (diaphanous related formin 2)
- CADM1 (cell adhesion molecule 1)
- COL4A6 (collagen type IV alpha 6 chain)
- AHR (aryl hydrocarbon receptor)
- COL3A1 (collagen type III alpha 1 chain)
- NBEA (neurobeachin)
- TLE4 (TLE family member 4, transcriptional corepressor)
- AKAP12 (A-kinase anchoring protein 12)
- ATRNL1 (attractin like 1)
- AKT3 (AKT serine/threonine kinase 3)
- PRKG1 (protein kinase cGMP-dependent 1)
- PRKCE (protein kinase C epsilon)
- IMMP2L (inner mitochondrial membrane peptidase subunit 2)
- MTHFD1L (methylenetetrahydrofolate dehydrogenase (NADP+ dependent) 1 like)
- TANC2 (tetratricopeptide repeat, ankyrin repeat and coiled-coil containing 2)
- COL4A5 (collagen type IV alpha 5 chain)
- COL18A1 (collagen type XVIII alpha 1 chain)
- KCTD16 (potassium channel tetramerization domain containing 16)
- CADM2 (cell adhesion molecule 2)
- DTNA (dystrobrevin alpha)
- MACF1 (microtubule actin crosslinking factor 1)
- IL1RAPL1 (interleukin 1 receptor accessory protein like 1)
- SLC8A1 (solute carrier family 8 member A1)
- COL4A2 (collagen type IV alpha 2 chain)
- LARGE1 (LARGE xylosyl- and glucuronyltransferase 1)
- LIMCH1 (LIM and calponin homology domains 1)
- CTNND1 (catenin delta 1)
- ROBO1 (roundabout guidance receptor 1)
- SLIT2 (slit guidance ligand 2)
- LDB2 (LIM domain binding 2)
- CNTN4 (contactin 4)
- THBS1 (thrombospondin 1)
- MDGA2 (MAM domain containing glycosylphosphatidylinositol anchor 2)
- MYH9 (myosin heavy chain 9)
- ROBO2 (roundabout guidance receptor 2)
- AFF3 (ALF transcription elongation factor 3)
- KIAA1217 (KIAA1217)
- INTS6 (integrator complex subunit 6)
- IGFBP5 (insulin like growth factor binding protein 5)
- B3GALT1 (beta-1,3-galactosyltransferase 1)
